Gene set: PARK7 KD human GSE17204 sample 2445
Species: Homo sapiens
Database: Enrichr library Gene Perturbations from GEO
Study: GSE17204
Set type: genes differentially expressed after knockdown, knockout, mutation or overexpression of the named gene
Resource: http://www.ncbi.nlm.nih.gov/geo/

Up-regulated or higher (298):
KLHL29, LOC100506076, SCN9A, NASP, ENOSF1, B3GALT2, STMN4, GJC1, CDC7, TFDP1, SUV39H2, H2BC4, PDLIM3, ATAT1, DPY19L2P2, PLGLB1, GAS1, BRIP1, NRP1, CACNA2D3, FIS1, H2AC16, HEY1, CENPQ, TENT5A,
DENND1B, GINS3, NCAPD2, NCAPH, RAD54L, KIF2C, IGF2-AS, FOXM1, FAT4, ERBB4, G0S2, MCUB, VAV3, H1-5, ENOX1, SRR, DDX39A, DNAAF5, STAG1, SNX10, MCM10, SKA1, SLC27A2, CAMK2B, ZNF804A,
HIRIP3, CENPF, AMOTL2, ATAD2, ZNF695, DHX9, GTSE1, H2AC8, ANO3, MCM5, C9orf40, PTBP2, ZNF273, RGS4, H2AC17, CA10, CCNB1, FJX1, ECT2, ZNF682, IK, ETS2, SIK1, TMEM87A, SMCO4,
IDI1, ALDH8A1, E2F8, H2BC21, NSMCE4A, ZNF141, ZNF135, CDC45, LINC00342, JUN, SLC18A2, IRS1, NKAIN1, H2AC6, H2AC11, CALCB, CDK1, CERK, GNAS, H2BC12, TRIM29, CHEK1, CDC42, EPAS1, ARL4C,
TMOD2, LRCH1, UBXN8, RHOB, HSPA2, OIP5, FEN1, KLF11, IGF2, INHBE, LOC100131510, PSME3IP1, DHCR24, GALNT6, HPGD, NRGN, CENPA, ZNF492, TK1, MCMBP, EYA1, DHFR, GNG3, ZNF107, KIF18A,
RAI14, ESPL1, LRRTM2, YEATS4, ADAMTS1, SORBS2, ZMAT4, PLK4, ERCC6L, ANKRD36, CAMTA1, VRK1, LOC81691, LMNB1, CPPED1, NAP1L3, HRK, PLXNC1, PLGLA, NREP, ASF1B, OXTR, CENPE, AAK1, NOS1AP,
BRCA2, CASP3, MAGI1, GUCY1B1, TACC2, ANKRD36B, TRIP13, XRCC2, SYT17, H2BC9, MYBL2, DNA2, DENND2A, FZD3, ABCA12, CDCA8, HAND1, PMAIP1, SLC35E2A, POLE2, FOXD1, ZWINT, ZNF302, DHRS2, CDC6,
MCM6, DACH1, H3C10, SLC7A5, ISG15, DSN1, PKIA, TSPAN7, ANK2, UBE2C, KIAA1549L, H2BC14, ADM, TPX2, H2BC7, CHML, DET1, SLC1A4, TEX15, AURKB, ADAMTS5, ZNF529, VAX2, GYG2, PLK1,
TIMP1, MKI67, NELL1, RPA3, DKFZP564C152, EZH2, NDC80, GRIA4, H4C5, CDK14, SLC47A1, TUBB6, H2BC10, UNG, KIF20A, GRM8, PIK3R1, TLX3, H2BC12L, TXNIP, GINS2, RCBTB2, SUSD5, SHC3, ORC1,
GEM, AUTS2, DTL, MAFB, GRIA2, LBR, CHAF1B, CAPN15, SPOCK3, GPRASP3, MYO16, SLC18A3, NR3C1, H2BC8, PSRC1, KIF15, NEMP1, NSUN6, IL7, MCM2, IRX5, LRRN3, GALNT12, MEST, CHAF1A,
ST6GALNAC5, MCM4, BHLHE40, H2BC6, ATF3, REEP1, ZBED8, AMY2B, LAMA3, KIF4A, CENPN, H2AZ2, C8orf33, WEE1, CHAC1, CDC25A, CAMK1D, ENDOG, DGKI, CCNE2, FLRT3, TMPO, HSD17B12, KIF11, CCNA2,
KLRG1, VLDLR, DSE, MANEA, ASCL1, ADGRL3, DUSP8, KCNB1, SHCBP1, SLC7A11, LOC100509558, DGKB, SPC25, TIPIN, COXFA4L2, GPR22, SYBU, ZNF142, ARHGDIG, DAPK1, KIT, NUSAP1, ELOVL2

Down-regulated or lower (302):
ZNF652, MMP2, SPRY2, HOXD10, SCG5, B4GALT4, STEAP3, MIA3, SLC6A15, CDK19, F2R, MSRB2, CDH11, PCBP3, FAH, VCAN, MFAP4, TFPI2, RAB5C, LAMA5, TNNT1, RCAN3, ABCC10, TRIL, PLP2,
LDOC1, LOC100287515, ZNF226, PRR16, TOM1L1, LAMC1, BPGM, COLEC11, ZMAT3, SLITRK5, IGFBP4, ADA, SLC46A3, VIP, TMEM50B, PCDHA1, PGGT1B, USP25, ABAT, COX10, NOX3, FBP1, ADD3, GDF15, EFNB2,
RPS6KA2, RASA4CP, NCALD, PTN, BACH2, DFFA, ATXN1, SH3TC1, PIGL, EI24, SERPINH1, DENND1A, ZNF268, C5orf15, WLS, MFN1, POU4F2, BSG, SERINC1, ERO1B, TFB1M, AMMECR1, HEBP2, CHST11, ASMTL,
GCH1, INA, CALR, LRRC17, FKBP10, ITM2A, EDEM1, PLAGL1, NR1D2, RAI2, RNASET2, COL9A3, ACSF2, FKBP14, NRCAM, DZIP1, ANXA6, FHOD1, MRPL58, PDLIM5, PLAT, TPBG, SOHLH2, CDK18, LRP10,
ASIC1, PPIC, BAG3, SLCO4A1, RRAS, TNS1, PLEKHA6, CAST, HOXD4, P4HA2, ANPEP, RHBDF2, GAREM1, STYXL1, PARK7, TRAM2, ABCB7, RAP1GAP2, CXCR4, TMC6, KCTD13, RASA4B, ITFG1, SETD5, SYNPO,
S100A6, ANXA4, CPEB1, NPC2, NEUROG2, TMEM123, GNG12, ZCCHC24, GNG11, TMEM248, GNE, SDCBP, CCPG1, SORL1, ZNRD2, KCMF1, CAPNS1, LIMA1, COL4A1, LRCH3, RFPL1S, NEFM, CACNG1, UBE2Z, SNAP23,
LSAMP, KYAT3, MYLIP, PTPN4, RORB, SHFL, HTR2B, EHD4, SNX24, YPEL5, AKR1C2, TP53TG1, SREBF1, QPRT, TNNI3, SPRY1, WIPF1, GDF10, FERMT1, ANKRD7, PDGFD, STON1, RAB21, LDB2, WASL,
PPFIBP1, GABARAPL1, TNFAIP6, LGALS3, SOAT1, BTN3A3, HOXD11, TNS3, SLC39A4, SEPTIN6, WIPI1, SPOCK1, RIT2, MAB21L1, SFXN1, PBX1, FZD7, CDKN1A, FAM30A, IRS2, DBNDD1, ATP7A, ACBD3, EPB41L5, DPYSL3,
NRTN, FHL2, PLS3, PGAP6, MEIS3P1, SUPT3H, SLC27A6, ABCG1, FLNA, GRM7, GABARAPL3, CYP2J2, IL12A, MTCL1, CREB3L2, NOTCH2, PTBP1, HSPA5, EPHX2, TRAF5, RGS13, OTUB2, STRA6, TENM4, ISYNA1,
C7, ADGRG2, NPTX2, STXBP1, DKK2, ST3GAL6, CHST7, ROR1, ACSL4, DNAJC15, ABT1, AKR1C1, CACNA2D2, ATP1B1, PYGL, LBH, IQGAP1, SEMA3C, DKK1, CMAHP, CALCOCO2, LUM, COX17, CHRM3, TPM2,
POPDC2, CCDC92, RELN, MATN3, PLTP, NTS, LRP4, RTCA, LAMP5, GLYR1, TRIM36, NPY, GAD1, LYRM4, CYTL1, SH3BP4, SPOUT1, PRKAB1, RHOQ, HS3ST2, XYLT1, PDZK1, MYOZ2, OPN3, EEF1AKMT3,
RCN1, SERPINI1, TGFB1I1, ERO1A, TIGAR, RLN2, DDIT3, GLRX, CDS2, PXDN, ERC2, NAV2, PPEF1, DLD, MGLL, MRPL3, PDE4B, ZMAT5, RET, LGR5, IMPACT, ATXN7L3B, ADAMTS3, CRELD1, DESI2,
C19orf53, SEC11A
